Organism: Homo sapiens
Source: Enrichr library L1000 Kinase and GPCR Perturbations
Set type: genes differentially expressed after knockdown, knockout, mutation or overexpression of the named gene
Resource: https://clue.io/

Up-regulated or higher (300):
ABCA2, ADAM30, ADCY1, ADCY9, ADORA1, ADRA1A, AFAP1, AFF2, AKIRIN2-AS1, AMH, APAF1, APC2, ARFGEF2, ARHGAP35, ARHGEF4, ARL4C, ARNT, ASB4, ASCL3, ATP2A2, ATXN3L, ATXN7L1, AVPR1A, B3GAT1, BAG5,
BAIAP2L2, BBS9, BMP1, BPESC1, BRD4, BRSK2, BTG4, BTN2A3P, BTRC, C5AR2, CACNA1B, CACNG2, CAPN11, CARD14, CC2D1A, CCDC144A, CCDC92, CDH15, CDH20, CDH8, CEP104, CEP41, CERNA1, CHMP1B, CHRNA4,
CHRNB4, CLCN7, CNNM2, CNTN2, CPN2, CRHR2, CROCCP3, DALRD3, DAO, DDX49, DECR1, DHDDS, DHX34, DKFZP434C153, DLGAP4, DNAAF8, DNAJC4, DOCK6, DOHH, DRD3, DTNB, EDN2, EGFR, ELAC2, EMX1,
EPHB3, EPM2A, ERC1, EXTL3, FAM106A, FAM224A, FAT1, FBXW10B, FLJ13224, FLJ42627, FOXH1, FOXL1, FOXO4, FSCN2, FUBP3, FUT9, GALNS, GDNF, GEMIN7, GFM1, GID4, GOLGA6A, GPR135, GPR37L1, GRIA4,
GRIK5, GRIN2C, GRIP1, GRM2, GRM5, GTF2F1, GUCY1A2, HCN2, HECA, HECW1, HNF4A, HOXA3, HOXA4, HOXA6, HOXA7, HRH4, HS6ST1, IBA57, IFT54, IGF1R, IGSF9B, IQCE, IQSEC3, IVD, KCNJ10,
KCNQ4, KIAA1614, KIDINS220, KIF26B, KIR2DS4, KIR3DS1, KIR3DX1, KLF17P1, KLHL35, KLRC4, KRT19P2, KRTAP2-4, LATS1, LCOR, LINC00574, LINC02249, LOC100294145, LOC257152, LOC284244, MAG, MAGEB3, MAML3, MAP1A, MAP1LC3B, MAP2K5,
MAPK4, MAPK8IP3, MAPKBP1, MASP2, MAST1, MAST2, MAU2, MBD1, MBTPS1, MCF2, MEAK7, MED9, MEF2D, MGAT4C, MGC2889, MORC2, MPIG6B, MROH7, MTHFSD, MYEF2, MYO7B, N4BP1, N4BP2L1, NAA60, NCOA3,
NCR1, NDOR1, NDST1, NEU2, NEU3, NEURL1, NEUROG3, NMUR1, NOS1, NOX3, NPDC1, NPFF, NPY2R, NPY4R, NR2E3, OR1E1, OR3A1, PAX7, PCDH11X, PCDH11Y, PCDHGA3, PCDHGC3, PDE12, PDE5A, PDE7B,
PDIA2, PDZD7, PIGL, PIWIL2, PLA2G15, PLA2R1, PODNL1, POU3F3, PPARA, PPBPP2, PPP2R2B, PSG11, PSKH1, PSORS1C1, PTPN21, R3HCC1L, RAP1GAP, RARS2, RASAL2, RBMXL2, RFPL1, RFX3, RGS6, RNF25, RNF32,
RNF39, RNF40, RORB, RUNX1, S1PR5, SARDH, SART3, SBF1, SCAND2P, SCN8A, SEMA7A, SFSWAP, SIGLEC8, SIK3, SLC12A4, SLC22A13, SLC25A30, SLC26A1, SLC2A4, SLC4A10, SLC6A7, SNAPC4, SNX1, SP4, SPATA31C2,
SPO11, SSTR1, SUGP1, SYNJ2, TAS2R3, TAS2R7, TAS2R8, TAS2R9, TBX1, TBX6, TECPR2, TEX12, TEX13A, TGFBR1, THPO, TIPARP, TMOD2, TNP2, TP53BP1, TREX2, TRIM10, TRPC6, TRPM3, TTC38, TTLL5,
TTPA, UNC5C, USP22, VIM, VPS41, VPS53, VWA7, WBP4, WDFY3, WNK1, WRNIP1, ZBTB33, ZCCHC14, ZER1, ZFP36L1, ZFTRAF1, ZNF157, ZNF205-AS1, ZNF335, ZNF355P, ZNF446, ZNF668, ZNF778, ZSCAN2, ZZEF1

Down-regulated or lower (300):
MAP4K2, LIM2, DCAF17, GTF2A2, LRRC40, EEF1G, RPL41, PRPF18, EIF1, HMMR, PPP1R2, POLR3F, SIGLEC7, TMEM109, SLC2A8, CENPA, CD160, ADRB1, CDC25C, UBA3, CDC25B, PAICS, SENP5, ZNF35, CFL1,
ARR3, CNGB3, DNPEP, PARP2, ST8SIA2, FSTL4, EXOSC4, RPS4X, CABYR, PFDN1, ACOT9, AURKB, NSL1, HJURP, ZIC4, RACGAP1, SNX6, PDCD2, S100A5, DAG1, RPL35A, GUCA1B, PRAMEF11, NIN, ARMC8,
AUNIP, AOC2, CDC20, LDHB, MIS18A, MAGEC1, RPL27, FBXO41, ANKRD49, RPS29, USP19, ZNF208, RPS15, UMPS, TUBA1B, TNXB, ELP1, RPLP1, ABCB8, SSX3, HTR6, NCKIPSD, RPL9, BUB1, HTR1D,
RPS12, HDAC6, DPY19L1P1, ERCC6L, LY9, TAB1, PSMB1, CCNB1, RUVBL1, CRACDL, PRKAG2, CDC7, CTPS2, KCNIP2, SCNN1G, SRBD1, XYLB, SNRNP27, HLA-DRB6, ELP6, NUP88, GNG12, THOC5, PLEKHH3, FBXO40,
HLCS, PPP1CB, PMF1, CSTF2, ANAPC15, PYGL, LY6G6E, NEK2, HNRNPUL2, KRT37, GFRA3, FBXO24, GLE1, CCNA2, TMEM242, SEC22A, CIRBP, CLEC1A, CDC23, NIF3L1, MAD2L1, EZH1, PCNA, ZP2, FBXO21,
NUP160, PRDM16, KIF24, SUZ12, NCAPH, MCM3, IFT25, MLX, CDK1, MYH15, CACNG5, GPR32, NUP54, TIMELESS, PXN, RPL21, POLE, ZNF518A, PSMD11, FUBP1, RPL5, SEC31B, TRAIP, NDUFAF5, RGR,
ZNF467, NR2C1, KIF15, RPL7A, UBC, TTK, SNX29P2, MTHFR, HSPA1L, RPL32, BIRC5, TCP10L3, LIN7B, HAUS5, CCDC57, TAAR3P, MKRN2, GTSE1, PPP1R2C, UBE2C, TAFAZZIN, PCIF1, ECT2, TRDMT1, VCX2,
MIA2, MDC1, HSPA14, HERC3, ITSN1, DMAC2L, CD28, ECH1, UCP3, POU3F1, HLA-DRB1, BLVRA, ACAP2, UBASH3A, RPS24, EXOSC7, NCAPG2, PIK3R4, BPY2, RPLP0, EIF4EBP1, IL4, GEMIN2, ANXA2, KRTAP5-9,
RPS3A, KIF20B, RPL30, EDRF1, CENPO, DCAF15, REST, RPS14, DLD, CCNB2, CCNH, RXFP3, TESPA1, NUP93, PSIP1, NR2F6, PLA2G3, PLK4, DNAJC8, TRIM17, C13ORF41, BLMH, SMC4, ZNF197, NEMP1,
CHMP4A, ANXA7, SPAG7, COX11, PTTG3P, NDUFA2, ICE2, ZNF16, CCNT2, PRICKLE3, ETFB, SLC5A5, RCE1, MCM10, SIRT5, RPL19, KLHL29, DARS2, HDAC2, SNAPC3, MAGEC3, DSCC1, DHFR, ATP5F1C, TFDP3,
MTMR8, TNNI3K, BTD, ZNF37BP, CLOCK, FOXE3, NECTIN1, RPS10, FLT3LG, S100A6, PIMREG, DLGAP5, OIP5, RPL24, AURKA, PLK1, FAM114A2, MRPS16, CMA1, LRRC75B, RPS27, KIF2C, BNIP1, LBR, STUB1,
PPARG, LOC81691, SEC14L4, ZSCAN12, RPL13A, RHEB, VAV1, ULK4, PRORP, CPNE3, SDHB, MOS, ATF7, RPL12, RPSA, TMCO1, GLRA1, TRMO, KIT, KRT35, AGO1, PDHB, PRDM9, PIGO, AMHR2

Set: PPARG knockdown 96h A375
